Set: AC-10-JK64_10uM
Species: Homo sapiens
Database: Harmonizome dataset NIBR DRUG-seq U2OS MoA Box Gene Expression Profiles
Description: Dose=10uM (Novartis)
Set type: drug perturbation
Association: gene-drug perturbation associations by differential expression of gene following drug perturbation
Measurement: gene expression by RNA-seq

Increased expression (11):
- MYL6 (myosin light chain 6)
- VIM (vimentin)
- PGP (phosphoglycolate phosphatase)
- LGALS3BP (galectin 3 binding protein)
- UQCRQ (ubiquinol-cytochrome c reductase complex III subunit VII)
- CDC20 (cell division cycle 20)
- VAPA (VAMP associated protein A)
- PSMB5 (proteasome 20S subunit beta 5)
- RPS28 (ribosomal protein S28)
- ELOB (elongin B)
- GAPDH (glyceraldehyde-3-phosphate dehydrogenase)

Decreased expression (9):
UBLCP1 USP47 WSB1 DYRK2 GNAS KMT5A MORN2 MAML1 SCMH1
